Silenced gene: GXYLT1
Species: Homo sapiens
Database: CM4AI KOLF21J CRISPRi Gene Perturbation Atlas, Harmonizome

Up-regulated genes (248):
ABCC9, ABO, ADAM20, AFF3, AKR7A3, ALDH1L1, ALDH1L2, ALG10B, ANG, ANKLE1, ANKLE2, ANKRD35, ANXA10, APBB3, APOBEC3G, APOL5, AQP1, ARPC1A, ASCL3, ATAD3C, ATP13A4, BARHL1, BCO1, BDKRB2, BIRC3,
BMP5, BTBD8, C11orf16, C11orf91, C11orf96, C1orf162, C1QTNF8, CACNG3, CCDC150, CCDC154, CCDC9B, CD34, CD3E, CD48, CD69, CD86, CD8A, CDK13, CDYL, CELA1, CEP164, CFAP97D1, CH25H, CHRDL2, CIAO2A,
CKM, CLCNKA, CLDN2, CLXN, CNR2, COLGALT1, CORO6, CPLX1, CPO, CSDC2, CSF1R, CT55, CTXND1, CXCL14, CYP2A6, DAO, DAZAP2, DEFB109B, DIP2B, DLX3, DNAAF6, DOCK2, DRD3, DVL3, EHMT1,
EOLA1, EPHA5, ESR1, EXOC3L1, FAM163A, FAM186A, FAM186B, FOLR2, GABRA4, GAPDH, GCM2, GCOM1, GCSAM, GH2, GJB3, GKN2, GOLGA7B, GOLGA8H, GPR34, GPRC5A, GRM6, GTSF1, HADH, HAPLN2, HHEX,
HIC2, HIGD1C, HNF1A, HNRNPL, HRG, HTR6, HUS1B, IFNGR2, ITGB3, ITGBL1, IZUMO1, KCNA5, KCNK3, KCNK7, KCNT1, KLF2, KLK4, LCNL1, LDHAL6B, LEP, LGALS12, LKAAEAR1, LMNTD1, LRCH4, LRRC14B,
LST1, MAEL, MAFA, MCMDC2, MECP2, MICA, MMP13, MORN5, MS4A12, MS4A3, MYMK, MYO1A, MZB1, NACA2, NAPEPLD, NDRG1, NIM1K, NKX2-6, NTF4, NUBP1, OR10A2, OR13A1, OR1C1, OR2I1, OR4N2,
OR56A5, OR7D2, OTOR, OTP, P2RX1, P2RX7, P2RY13, PANO1, PCDHGB2, PDE6A, PDE6C, PFN4, PLAGL1, PLAGL2, PLPP3, PLPP4, PNMA3, POLE2, POMGNT1, POU3F3, PPL, PRM1, PRNP, PRR23A, PSORS1C1,
PTRH1, PXK, RAC2, RASA4B, RASL11A, RBBP8NL, RCHY1, RHOF, RLN1, RMDN3, RNF114, RNF215, RS1, RSPH4A, RTL6, RUNDC3B, SAXO5, SCNN1G, SDSL, SELPLG, SFXN1, SH3BGRL3, SIAH3, SIX2, SLA,
SLC5A7, SLC6A2, SLCO2B1, SMLR1, SP5, SP9, SPATS1, SPG11, SPINK6, SPNS3, SRD5A1, SSTR1, ST6GALNAC1, STX6, SUMF1, TBX1, TCAF2, TEKT3, TEX52, TFAP2D, TFEC, TGFBR1, TGM3, THTPA, TM4SF20,
TMC4, TMEM132C, TMEM86A, TNFSF15, TNS4, TNXB, TP53AIP1, TP63, TRARG1, TRPM5, TTLL2, TUBA4B, UBA7, UCP3, UHMK1, UPK1B, VIPR2, ZBTB42, ZNF132, ZNF417, ZNF440, ZNF648, ZNF99
